Organism: Mus musculus
Source: Enrichr library RummaGEO DrugPerturbations 2025
Set type: genes differentially expressed after treatment with a drug or compound
Resource: https://rummageo.com/

Up-regulated or higher (914):
Tdp2, Egln3, Pla2g12a, Larp1b, Dgkg, Nrcam, Rap1gds1, Vsig10, Kcng2, Slc4a7, Gpcpd1, Syce2, Tmem229a, Traf6, Nupr1, Pax5, Lnpk, Triobp, Pde1b, Fbxl4, Pnrc1, Tenm4, Hps3, Zfp654, Chst1,
Macrod1, Nptx1, Rhoq, Atp11b, Nrn1, Tmem87b, Dlc1, Uhrf2, Gm2a, Gphn, Samtor, Kif17, Acot13, Ttc24, Grina, Gad1, Gpr27, Ddn, Abca5, Ackr2, Neo1, Skil, Crim1, Gas2l3, Nemp2,
Mapt, Hexa, Cebpb, Erbb4, Grip1, Sun1, Il24, Zfp12, Kdm2b, Fgf2, Zhx2, Poglut3, Fn1, Zdhhc23, Cyb5r2, Ecpas, Fam43b, Alkbh5, Fign, Vgf, Ttll9, Hexb, Adgrb3, Rnf217, Adamts1,
Bcat1, P4ha2, G0s2, Tnfaip3, Armh4, Lrp6, Igf2bp2, Siah2, Dusp16, Pdgfb, Aldh1l2, Otub2, Acvr2a, Il17rd, Jazf1, Snx21, Slitrk1, Mbtps2, Baiap2l1, Nfil3, Ufl1, Pigg, Rdm1, Smc1a, Irs2,
Nemp1, Kcnt2, Mpp2, Armcx1, Kdm5b, Fam169a, Ssc5d, Slc16a6, Dlx3, Agl, Irf2bpl, Tbl2, Tm7sf3, Ikzf2, Thbs1, Bbof1, Nbea, Galc, Tmem175, Cds2, Jmy, Jade2, Top1mt, App, Gpc6,
Bnip3, Mpv17l, Tiam1, Ddit4, Senp8, Kcnq3, Tmem132e, Pnpla8, Dmbx1, Fnip1, Fbh1, Hk2, Ndnf, Ralgapa1, Dgkd, Pcm1, Cacng3, Lonp1, Pck2, Gdf15, Bsg, Gbe1, Mia2, Aldh6a1, Map3k20,
Slc1a5, Gpm6a, Cpt1b, Spred2, Cdh22, Vstm5, St3gal1, Lingo3, Cpne3, Sncb, Egr1, Pkp2, Fam162a, Cbln3, Dok5, Rps6ka2, Slc13a5, Aldh18a1, Rmdn1, Reps1, Gaa, Tanc2, Appl1, Ppargc1b, Nabp1,
Depp1, Tchh, Homer1, Eef2kmt, Cnnm1, Col1a1, Fgf23, Jph1, Dbp, Septin4, Dpy19l4, Kit, Epha3, Glipr2, Fam184a, Nars1, Grik3, Gch1, Edil3, Kif21a, Hspb1, Sema7a, Lyrm7, Kcne3, Lrp4,
Hs1bp3, Soat1, Cntnap3, Cyp4v3, Stag2, Avl9, Ccng2, St6galnac3, Mdga2, Gk5, Chac1, Cdkn1b, Creb5, Syde2, Rnf19a, Arrdc3, Klf6, Timeless, Efcab7, Cercam, Jarid2, Rnf213, Col4a6, Plekha2, Focad,
Aldh1a3, Ier3, Gng12, Tet1, Mroh1, Arl13b, Bnip3l, Lrig3, ZNF292, Pard3b, Galnt7, Slc7a7, Camk4, Atp6ap2, Klhl7, Pde4b, Epha5, Nudt14, Ccser1, Arsg, Fam114a2, Serpinf1, Dnajc21, Cox6a2, Cbs,
Upp1, Zfp260, Asah1, Plpp4, Slc6a9, Slc2a1, Acsf3, Babam2, Man2b1, Grem2, Wdr31, Ahcyl1, Galk1, Abcc1, Rad51b, Fbln2, Samd4, Prss35, ZNF189, Cep57, Tshz3, Zc3h14, Megf10, Slc2a8, Ctc1,
Adgrl2, Ndrg1, Timp3, Prkab2, Ppp1r3g, Nexmif, Ccbe1, Gna13, Uevld, Smyd3, Gzf1, Psat1, Cyb5r1, Slc7a5, Dpysl3, Map6d1, Pgm1, Dgkh, Rabgap1l, Serpine1, Apold1, Pygl, Odr4, Pfkfb3, Scg2,
Sfmbt2, Pign, Tmem161a, Trank1, Clcn3, Muc2, Wwp1, Esyt1, Ppp1r13l, Eprs1, Syngr1, Dlg1, Mxi1, Arhgap12, Ckap5, Rab39a, Heg1, Mindy2, Sparcl1, Cars1, Cln6, Slc2a3, Tbx6, Tmem163, Smarca2,
Wdr59, Krt5, Larp1, Smtnl2, Fgf11, Tmx4, Myo6, Egln1, Lgalsl, Ltbp3, Mycn, Cdkn1a, Rgs9bp, Flrt1, Jag1, Dnm1l, Atf4, KIAA0586, Ptprk, Trpc1, Fam13c, Kbtbd11, Shmt2, Vps13a, Col23a1,
Whamm, Acat1, Maml3, Nhlrc3, Per1, Pigq, Fam117b, Txndc16, Dhrs7, Psph, Etv1, Aplp1, Eno2, Nell2, Cntfr, G2e3, Pcsk6, Dpys, Cep57l1, Tdrkh, Cp, Dcc, Top2a, Ascl2, Glg1,
Tom1, Itgav, Rprd1a, Pot1a, Col4a2, Khnyn, Pms1, Slc6a15, Nr3c1, Tmem143, Gramd4, Itga8, Cryz, Ap3b1, Uaca, Gys1, Sord, Bhlhe40, Tenm2, Osbpl1a, Qki, Dynlt3, Ift172, Adhfe1, Proser2,
Rora, Snx25, Phf24, Pycr1, Ca9, Zcchc7, Lca5, Slc1a4, Prrg1, Grid1, Sorl1, L1cam, Nup188, Usp11, Tmem231, Ctbs, Tmem209, Foxe3, Ccdc158, Aldoc, Trib3, Kremen1, Phlpp1, Higd1a, Adm,
Adm2, Ano1, Zswim5, Crebrf, Nog, Ibtk, Gata6, Bend5, Col25a1, Hs3st6, Nr2c1, Tlr2, Ppp1r3c, Add3, Asic2, Mmp9, Mcam, Tbc1d32, Trit1, Gli2, Stat5b, Cav1, Wwox, Diaph2, R3hdm1,
B3galnt1, Eef2, Ank2, Cdkl5, Plcb1, Fancd2, Epm2a, Cox4i2, Grb10, Birc2, Hsd17b8, Cfap77, Zfp2, Mthfd2, Mgarp, Eif4ebp1, Ptprm, Ildr2, Dipk1b, Rundc3b, Foxred2, Pkm, Klf13, Arhgap45, Msi2,
Kif26a, Erlec1, Tex264, Dtwd1, Ncam1, Flt1, Zfp516, Tgfbr3, Notch3, Kctd16, Tnks, Jdp2, Stam, Scpep1, Rbms3, Adora2a, Frem2, Eml2, Pappa, Reep1, Smc1b, Eps15, Ccdc47, Clstn2, Porcn,
Brd3os, Map2k1, Nampt, Atp1a3, Ubtfl1, Atp4a, Hikeshi, Ppp1r3b, Bsx, Tars3, Renbp, Scaper, Vwa1, Fgf14, H3-4, Itih5, Adamts9, Exoc4, Osbpl6, Vps16, Sdc4, Grhpr, Abhd18, Smc4, Usp25,
Rlf, Sars1, Ubr3, Erfe, Insr, Htra3, Galnt14, Sema4g, Vma22, Robo1, Zfp106, Frmd3, Suco, Slc37a4, Gtpbp2, Rttn, Vps39, Stc1, Srpk2, Trim66, Spidr, Map3k15, Mzt1, Inca1, Cacna1h,
Lonrf3, Mab21l2, Cachd1, ZNF395, Pgk1, Mtss1, Cd93, Hmmr, Pcdhac2, P2rx1, Lrtm2, Kcnj11, Bdnf, Rsbn1, Smad7, Fam151b, Lars2, Acadsb, Pdk1, Mllt3, Ndrg2, Tmem74b, Gnao1, Phf10, Ercc6l2,
Pou3f2, Cecr2, Gars1, Eef2k, Vps13b, Elovl4, Jag2, Rhbdd1, Fbxl20, Nedd4, Nek1, Foxn3, Pde3a, Mei4, Enpp5, Gid4, Cers6, Aasdh, Sfrp2, Herpud1, Slc8a3, Sgcd, Ccn1, Prkaa2, Wdr17,
Naga, Cbx4, Stau2, Ppil6, Rarb, Camk2d, Rabep1, Pfkl, Lonrf1, P4ha1, Btg3, Maff, Fam184b, Lrig2, Itpr3, Adam9, Kdm4c, Sos2, Sft2d2, Carf, Itga6, Prrg3, Pecam1, Pfkm, Rasd2,
Gstz1, Ca14, Slc3a2, Tmem255a, Arhgap29, Ivns1abp, Klf15, Plcg1, Eea1, Nrxn3, Sf3b1, Ak4, Mttp, Fnip2, Iars2, Klhl14, Iars1, Fndc3a, Gask1a, Klhl24, Clybl, Ankrd34a, Stbd1, Cask, Dpp6,
Atf3, Strbp, Klf9, Zcwpw1, Zc3h6, Noxo1, Oit3, Prxl2c, Hk1, Ube2o, Igf2r, Mettl22, Nmrk1, Spag9, Plce1, Eps8, Rragd, Cdc50a, Tkfc, Adamts3, Elfn2, Dip2c, Map3k1, Pkn3, Map3k9,
Pard3, Pja2, Cd47, Tmem35b, Mipol1, Dusp3, Trak1, Lox, Dsel, Ephx2, B4galnt1, Tmem45a, Ikzf3, Dtna, Bricd5, Unc5d, Nr1d2, Hydin, Nedd4l, Tbc1d4, Morc4, Zic2, Pparg, Opa1, Cdc42ep2,
Wdr19, Pds5b, Tpi1, Scarb2, Lnpep, Ogdhl, Asph, Igfbp3, Gria3, Scamp1, Xpot, Enox1, Aldoa, Gp6, Klhdc1, Ndufv3, P2rx4, Apln, Cdk6, Rasl12, Enox2, Pdha1, Slc44a2, Stc2, Ascc3,
Igfbp2, Fgf8, Matn3, Abcd4, Kif18a, Ppp3ca, Optn, Hrc, Agap1, Uap1l1, Foxb1, Itpr2, Seh1l, Heca, Tiparp, Man2b2, Esm1, Zfp62, Hmox1, Dhtkd1, Dync2i2, Arhgef4, Ptprj, Anxa2, Grin2b,
Slc19a2, Camk2n1, Zeb1, Lrrc51, Rps6ka4, Scrn3, Bcor, Ubash3b, Atp8a1, Alg6, Ube2e2, Abcc8, Extl1, Spire1, Sbf2, Dusp11, Elapor2, Reck, Bbx, Prkar2a, Col4a5, Zfr2, Krt19, Pde8a, Arhgap18,
Naa16, Smad6, Etnk2, Espn, Stk39, Nid1, Bach2, Kdsr, Hrk, Rnf128, Mms19, Pakap, Slc35a3, Tef, Zfyve16, Mef2b, Tube1, Wwtr1, Cnot6l, Nab2, Usp6nl, Fanci, Rnf130, Cebpg, Asns,
Bivm, Plod2, Ppm1b, P3h2, Psrc1, Dock1, Bicral, Kdm7a, Fosl2, Ppp3cc, Mims1, Vldlr, Padi2, Idua, Rnf13, Lcorl, Nr4a1, Chst11, Lamp2, Ciart, Coxfa4l2, Wdfy1, Mthfd1l, Rnf152, Ddit3,
Sesn2, Ntrk2, Gpt2, Abcc4, Pbrm1, Atp7b, Impa2, Nup210, Tpk1, Katnip, Ccdc191, Akt3, Bhlhe41, Cth, Cysltr1, Hectd2, Etv4, Tppp, Foxo3, Zkscan17, Creg2, Itgb1, Rnft1, Ace, Fgf15,
Adgrl4, Jak3, Spata31f3, Swap70, Zfp112, Alx1, Mapk8, Ikbip, Cacna2d1, Igf1r, Adgrl3, Prelid2, Ero1a, Raver2, Syndig1l, Slc16a3, Zc2hc1a, Kdm4b, Tnks2, Slc7a3, Slc7a1, Slc7a2, Mboat2, Fgfr2, Atg4c, Nxph4, Moxd1,
Lmbrd2, Kcnq5, Zswim6, Hrct1, Kdm3a, Vegfa, Sema5b, Zdhhc20, Mtmr3, Zic5, Angptl6, Atg2b, Acp6, Tbc1d9b, Ttc3, Barhl1, Tjp3, Ltbp1, Tgfbrap1, Ltb, pc, Anpep, Fhad1, Wipi1, Fabp3,
Glrb, Ptgfr, Lepr, Spats2, Nadk2, Dgat2, Arsa, Rgl3, Eif4b, Pfkp, Ankrd37, Cers1

Down-regulated or lower (778):
4833439L19Rik, Aacs, Aagab, Abcb10, Abcf2, Abcg8, Abhd8, Abitram, Ackr1, Acly, Acot11, Acr, Actr1a, Actr1b, Adamts16, Adamts7, Adat3, Adgra1, Adrm1, Aen, Ahsa1, Aif1l, Ak1, Akirin1, Akt1s1,
Alas1, Aldh4a1, Alyref, Amigo3, Amot, Ank1, Ankrd9, Apela, Apex1, Apex2, Aplnr, APOBEC3H, Arfgap2, Por, Arhgap1, Arhgap15, Arhgap25, Arhgap27, Arhgef15, Arhgef26, Arl2bp, Arl6ip4, Armc6, Armc9, Arpc5l,
Arrb1, Arrdc4, Asb6, Asf1b, Atf7ip, Atg4d, Atp6v0a2, Atxn7l3, Aunip, B3galt5, B4galt2, Bbln, Bcl6b, Bdkrb1, Bmp3, Bnip2, Bop1, Bpgm, Brms1, Btbd10, Btla, Bud23, Bysl, Cacfd1, Cadm3,
Cadps2, Calca, Camk2a, Cand2, Cap2, Capn10, Caskin2, Casp8, Castor2, Cbr3, Cbx2, Cby1, Ccdc124, Ccdc134, Ccdc190, Ccdc3, Ccdc8, Ccdc86, Ccdc97, Ccne1, Ccnj, Ccnyl1, Cd2bp2, Cd34, Cdc25a,
Cdc6, Cdipt, Cdk2ap1, Cdk2ap2, Cdkl2, Cdr2, Cdr2l, Cenpb, Cfap184, Cfb, Cfc1, Chaf1a, Chmp1a, Chmp6, Chp1, Chtop, Ciapin1, Clba1, Cldn1, Cldn5, Clec2l, Cltrn, Cluh, Clxn, Cmtm3,
Cnih2, Cntnap2, Col15a1, Col8a2, Commd7, Commd9, Cops3, Coq10b, Cox19, Cpa1, Cpa2, Cptp, Crb1, Crcp, Creld2, Crhr2, Crmp1, Crtc1, Csf2rb, Csnk1g2, Csnk2b, Ctdp1, Ctnnbip1, Ctxn1, Cyb5b,
Cyb5d1, Cpn1, Cyp26b1, Cyp51, Daxx, Dbn1, Dcakd, Dcn, Dcun1d2, Ddc, Ddi2, Ddit4l, Dgkk, Dhcr24, Dhcr7, Dhx29, Dhx38, Dkk2, Dmrt3, Dmrta1, Dmrta2, Dnaja1, Dnajb11, Dnajc11, Dnajc3,
Dnajc9, Dnlz, Dnm2, Dok4, Dph2, Dpm2, Dpp9, Dpysl4, Drc4, Dynll2, E2f3, E2f4, Eaf1, Edf1, Efna4, Egln2, Ehd2, Ehd4, Eif2ak1, Eif2b2, Eif2b4, Eif4e2, Eif4ebp2, Eif4g2, Elof1,
Emc8, Eme2, Emx1, Emx2, Entpd7, Eny2, Nbl1, Epn1, Ercc8, Ermap, Etv2, Exo5, Exoc8, Exosc1, Extl3, Fadd, Fads2, Faim2, Fam111a, Fam174b, Fam32a, Fam53a, Fam89b, Fasn, Fbxl18,
Fbxl22, Fbxl7, Fbxo22, Fdft1, Fdps, Fem1a, Fen1, Ferd3l, Fgd3, Fgl2, Flvcr1, Folh1, Folr1, Foxa1, Foxa2, Foxb2, Foxc2, Foxd1, Foxe1, Foxf2, Foxj1, Foxk2, Foxl1, Frmd8, Fubp1,
Fus, Fxn, Gale, Gas2l1, Gask1b, Gbx1, Gcnt2, Gdf1, Gfod2, Ggta1, Gimap1, Gimap4, Gja4, Gja5, Gjb6, Gldc, Gli1, Glis2, Glp2r, Glra1, Gltp, Cycs, Gmppb, Gna11, Gosr2,
Gpatch4, Gper1, Gpn2, Gpr37, Gpr39, Gpr50, Gprc6a, Gpsm3, Gpx7, Grwd1, Gskip, Gtf3c6, Gtpbp1, Gtpbp3, Hapstr2, Hck, Hexim1, Heyl, Hif1a, Hmgb1, Hmgb3, Hnmt, Hnrnpm, Homer3, Homez,
Hoxa2, Hras, Hsd11b2, Hsd17b7, Hspa12b, Hsph1, Hyou1, Icmt, Idh1, Idi1, Ido2, Ift20, Ift88, Il1rl2, Il2rg, Inava, Inip, Ino80c, Ino80e, Ints15, Ip6k1, Ipo13, Iscu, Itpa, Jpt2,
Jrk, Kbtbd4, Kcna5, Kcnab1, Kcne1, Kcnj10, Kcnn4, Kcnv2, Kctd14, KIAA0825, Kirrel2, Klf2, Klhdc3, Klhl4, Kti12, L3mbtl2, Lasp1, Lbhd1, Ldlr, Letm1, Lhx2, Lig4, Limd2, Limk1, Tbx1,
Lmnb1, Lmo2, Loricrin, Lrrc4, Lrrc49, Lrrc55, Lrrn1, Lrrn2, Lrtm1, Lsm6, Ltbr, Ltv1, Lum, Lyl1, Lyset, Mad1l1, Magee2, Map2k2, Map3k11, Map3k7cl, Marcksl1, Mcl1, Mcur1, Me3, Meaf6,
Med18, Med22, Med8, Men1, Metrnl, Mettl13, Mettl6, Mfap2, Mfn2, Mief2, Miga2, Mis12, Mitf, Mknk2, Mlec, Mlf2, Mllt1, Mmp15, Mmp25, Mmrn1, Mob2, Mobp, Mospd3, Mpi, Mrm2,
Mrpl20, Mrpl41, Mrps11, Mrps12, Mrps7, Ms4a14, Mta2, Mul1, Mvd, Mvk, Mxd4, Myd88, Myf5, Myo5b, Myocd, Myrf, Naa60, Nacc1, Nacc2, Nans, Nap1l5, Ncbp2, Ncdn, Ncln, Ncoa5,
Ncs1, Nde1, Ndufaf2, Necab1, Necap2, Nectin1, Nedd8, Nfatc2ip, Nherf1, Nherf2, Nif3l1, Nipa2, Nkain1, Nkx2-1, Nkx2-2, Nkx2-4, Nkx2-9, Nkx3-1, Nkx6-1, Nkx6-2, Nme3, Nmral1, Noc4l, Nol12, Nol6,
Nos3, Npepl1, Npr1, Nr5a1, Nrbp1, Nsdhl, Nt5c2, Ntn3, Ntng1, Nubp2, Nudt15, Nup35, Nxph3, Oaz1, Ocel1, Ogdh, Ogfr, Olfm4, Opa3, Otop3, Ovca2, Pcdh19, Pcsk7, Pcsk9, Pcyt1b,
Pdap1, Pdf, Pdlim3, Pea15a, Pfkfb4, Pgam2, Pgbd5, Pgd, Pgm5, Phc2, Pheta1, Phf5a, Phox2a, Phox2b, Pianp, Pik3r1, Pik3r3, Pik3r6, Pin1, Pinx1, Pip5k1c, Pitpna, Pkd1l1, Pkdcc, Pkig,
Plekha8, Pm20d1, Pmm2, Pmvk, Pole3, Polr1e, Polr2i, Polr2l, Pon2, Ppcs, Ppil1, Ppm1f, Ppp1r14b, Ppp1r16a, Ppp2r5b, Pradc1, Preb, Prelid3b, Prkab1, Prkaca, Prkag1, Prkag2, Prkrip1, Prmt6, Prpf4,
Prpsap1, Prr3, Psmc3, Psmc4, Psmc5, Psme3, Ptch2, Ptges2, Ptma, Ptms, Ptpn1, Ptpn11, Ptpn7, Pxylp1, Qng1, Qprt, R3hcc1, Rab11b, Rab1b, RABL2B, Ranbp3, Rasip1, Rasl10b, Rassf9, Rbm14,
Rbm15b, Rbm19, Rbm38, Rbm4, Rbm43, Rbp1, Rcc1, Rcc2, Rexo2, Rfc3, Rflna, Rhno1, Rhoj, Ric8b, Rims4, Rinl, Rmnd5b, Rnd2, Rnf10, Rnf151, Rnf8, Rnpep, Rogdi, Ros1, Rp1,
Rps27a, Rpusd1, Rrn3, Rspo2, Rtl6, Rtn1, Rwdd2b, Sac3d1, Sap30bp, Sart1, Sbk1, Sdr39u1, Sec13, Sec14l2, Selenop, Senp1, Senp3, Septin9, Sertm1, Sf3a2, Sf3b4, Sfpq, Sfrp1, Sgsm1, Sh3gl1,
Shh, Sim2, Sir2l1, Skap1, Slain1, Slbp, Slc10a3, Slc11a2, Slc13a4, Slc16a13, Slc18b1, Dda1, Slc24a3, Slc25a10, Slc25a29, Slc25a44, Slc2a5, Slc35a4, Slc35b1, Slc35e3, Slc36a2, Slc38a8, Slc43a3, Slco1c1, Slx9,
Smarce1, Smim45, Smoc1, Smo, Smox, Smpd4, Snapc5, Snf8, Snrnp70, Snx11, Snx19, Socs2, Sorbs3, Sox3, Spata2, Spef1, Sphk2, Spink1, Spns2, Spon1, Spsb3, Sqle, Srrd, Srrt, Srsf1, Srsf2,
Srsf3, Srxn1, Ssna1, Stk16, Stum, Styxl2, Suds3, Sufu, Szrd1, Tacr1, Tada2b, Taf12, Taf7, Taf9b, Tafa1, Tal1, Taldo1, Tango2, Tarbp2, Tatdn2, Tax1bp3, Tbcb, Tbx18, Tbx20, Tbx21,
Tbx5, Tead2, Tedc1, Tek, Tesk1, Tfb2m, Tfip11, Tgfb2, Thbd, Thbs4, Timm22, Timm29, Timp2, Tlcd3b, Tlcd4, Tll1, Tmem119, Tmem127, Tmem176a, Tmem183a, Tmem184c, Tmem216, Tmem229b, Tmem254, Tmem268,
Tnfaip8l3, Tnfsf4, Tnnt1, Tpcn1, Tpgs2, Tpm3, Tprg1l, Traf7, Trdn, Trib1, Trim28, Trim35, Trir, Trmt6, Trmt61a, Trp53i11, Trp53inp2, Trpa1, Tsen54, Tssc4, Ttpa, Ttpal, Ttyh3, Tubb4a, Tubg1,
Tusc2, Txlna, Txndc11, Txnrd1, Tyms, Tyro3, Tysnd1, U2af1, Ube2g2, Ube2q1, Ube4a, Uck1, Ulbp1, Ulk1, Umps, Unc119b, Unc45a, Uros, Ush1c, Vac14, Vash1, Vash2, Vax2, Vipas39, Vwc2,
Wdr18, Wdr4, Wdr46, Wdr5b, Wdr6, Wipi2, Wnt7b, Wnt8b, Wrap53, Ykt6, Ywhab, Ywhag, Zbtb8a, Zc3hav1, Zcchc12, Zcchc17, Zcchc18, Zdhhc7, Zfp207, Zfp365, Zfp385a, Zfp474, Zfp553, Zfp668, ZNF251,
ZNF280B, Znhit2

Gene list: GSE137177 1 V 0 FOLIC ACID MOUSE
Study: GSE137177
